# DCAF7

Organism: Homo sapiens
Source: CM4AI KOLF21J CRISPRi Gene Perturbation Atlas, Harmonizome

Up-regulated genes (286):
ACADL, ACADSB, ACVRL1, ADAMTS4, ADCY4, ADGRF1, ADGRV1, AGMO, AMDHD1, AMOT, ANKRD2, ANXA10, APOL5, ARL4C, ASPA, ATP13A5, ATP2A1, BCL7C, BMX, C10orf90, C12orf42, C17orf100, C1QTNF9B, C3orf22, C9orf152,
CALML6, CALY, CAPN9, CCDC175, CCDC187, CCDC9B, CCND1, CD177, CD4, CD53, CDH2, CDRT15, CDSN, CFAP184, CFAP299, CFB, CHRNB3, CHST1, CIDEA, CIROZ, CNTF, CNTFR, COG4, COMMD3, COX6A2,
CPHXL2, CSTB, CTNND1, CUX2, CXCL13, CYP2C8, DDN, DNAH2, DNAJA4, DNASE2B, DUSP13B, DUSP6, EBI3, ECE2, ECEL1, EFCC1, EGR2, EIF4E1B, EIF4G3, EPB42, EPCIP, EPHA3, ESR1, ETV3L, EYA4,
F5, FAM111B, FAM219A, FAM240C, FAM9C, FGF18, FIBIN, FNDC7, FOLR1, FOS, FOXG1, GALNT9, GALNTL5, GDF9, GLIPR1, GMCL2, GNG2, GNRHR, GOLGA6B, GOLGA7B, GPER1, GPR35, GRAMD2B, GRXCR2, H2BC3,
H4C1, HBG2, HELLS, HHEX, HMGCS2, HMOX1, HRH4, HSF4, HTR2C, HTR3C, IER5L, IGF2BP3, IGFBP6, IGLL1, INSIG2, IRX1, KAT7, KCNA7, KCNAB2, KCNMB1, KCNU1, KIZ, KLHL35, KNG1, LCORL,
LHFPL6, LMOD3, LOC124906010, LRAT, LRRC15, LRRC63, LRRIQ4, MAGEB17, MBP, MDH1B, MED31, MEFV, MFHAS1, MGA, MNX1, MOB1B, MTNR1B, MUC20, MXD4, MYOM3, MYPN, NAP1L5, NAT16, NBPF26, NGRN,
NLGN4X, NNAT, NOP9, NOS2, NOTCH2NLC, NPB, NPIPA8, NPIPB7, NRBP1, NRROS, NTN5, NUTM2D, NWD1, NWD2, OLAH, OMD, OR10R2, OR2J2, OR5V1, OSTN, OTOP3, P2RX3, PARN, PARVG, PAX3,
PAX8, PAXIP1, PCDHGA7, PCDHGA9, PCSK7, PHF21B, PIK3AP1, PIK3R6, PLCH2, PLEKHM3, PNPLA3, PPM1M, PREX2, PRKG1, PRODH2, PRSS36, PTGER3, QTMAN, RAB27A, RC3H1, RFFL, RHPN1, RNASE9, RNASEL, ROS1,
RPA1, RPL12, RPL39, RPLP1, RPS24, RTL5, SCRT2, SEMA7A, SERBP1, SERTM2, SESN3, SGCA, SH3GL3, SHE, SIRT1, SLC11A1, SLC17A6, SLC2A2, SLC2A9, SLC45A2, SLC46A1, SLC5A12, SLC8A1, SMARCAL1, SMCO3,
SMIM45, SMPD1, SNPH, SNRPD2, SNX6, SOST, SPACDR, SPATA22, SPATA9, SPDYE2B, SPINK6, SPINK9, SPTBN1, SQOR, SRBD1, SSTR5, STK31, STRIT1, SUN3, SYN3, SYT5, TBC1D26, TBX3, TCF4, TFEC,
TFF3, THEMIS2, THSD1, TIGD6, TLE6, TMEM132D, TMEM276, TMEM71, TMEM88, TMEM94, TMPRSS15, TNMD, TNR, TRADD, TRARG1, TRIM55, TTC24, TVP23C, TXNDC2, TXNDC8, TYW1B, UBE2H, UPK3BL1, UPK3BL2, UQCRH,
WDR70, WT1, ZDHHC20, ZEB1, ZFHX4, ZFP28, ZNF324B, ZNF467, ZNF493, ZNF534, ZSCAN22
